Organism: Homo sapiens
Source: Enrichr library LINCS L1000 Chem Pert
Set type: genes differentially expressed after treatment with a drug or compound
Resource: https://clue.io/

Up-regulated or higher (92):
- ABCB6 (ATP binding cassette subfamily B member 6 (LAN blood group))
- ABCC6 (ATP binding cassette subfamily C member 6)
- ABCD3 (ATP binding cassette subfamily D member 3)
- ADAMTS7 (ADAM metallopeptidase with thrombospondin type 1 motif 7)
- ADH5 (alcohol dehydrogenase 5 (class III), chi polypeptide)
- ALDH6A1 (aldehyde dehydrogenase 6 family member A1)
- ANXA2P1 (annexin A2 pseudogene 1)
- ANXA2P2 (annexin A2 pseudogene 2)
- APLNR (apelin receptor)
- ARHGAP28 (Rho GTPase activating protein 28)
- ARID4B (AT-rich interaction domain 4B)
- ASRGL1 (asparaginase and isoaspartyl peptidase 1)
- ATF4 (activating transcription factor 4)
- ATP6V0A1 (ATPase H+ transporting V0 subunit a1)
- BATF (basic leucine zipper ATF-like transcription factor)
- BCAM (basal cell adhesion molecule (Lutheran blood group))
- BTBD2 (BTB domain containing 2)
- C2CD5 (C2 calcium dependent domain containing 5)
- C6orf62 (chromosome 6 open reading frame 62)
- CA12 (carbonic anhydrase 12)
- CALCRL (calcitonin receptor like receptor)
- CAPN9 (calpain 9)
- CBFA2T2 (CBFA2/RUNX1 partner transcriptional co-repressor 2)
- CBLL1 (Cbl proto-oncogene like 1)
- CCL22 (C-C motif chemokine ligand 22)
- CCNC (cyclin C)
- CCT8L2 (chaperonin containing TCP1 subunit 8 like 2)
- CCZ1 (CCZ1 vacuolar protein trafficking and biogenesis associated)
- CDH3 (cadherin 3)
- CEP76 (centrosomal protein 76)
- CFAP68 (cilia and flagella associated protein 68)
- CHRDL1 (chordin like 1)
- CLCN7 (Cl-/H+ antiporter 7)
- CLPX (caseinolytic mitochondrial matrix peptidase chaperone subunit X)
- COPS7B (COP9 signalosome subunit 7B)
- COPS8 (COP9 signalosome subunit 8)
- COPZ2 (coat protein complex I subunit zeta 2)
- CPA2 (carboxypeptidase A2)
- CRYZ (crystallin zeta)
- CYP2D6 (cytochrome P450 family 2 subfamily D member 6 (gene/pseudogene))
- CYP2E1 (cytochrome P450 family 2 subfamily E member 1)
- CYP2W1 (cytochrome P450 family 2 subfamily W member 1)
- DGKD (diacylglycerol kinase delta)
- DSG2 (desmoglein 2)
- ENOSF1 (enolase superfamily member 1)
- EPM2A (EPM2A glucan phosphatase, laforin)
- FOXM1 (forkhead box M1)
- FRMPD4 (FERM and PDZ domain containing 4)
- GAA (alpha glucosidase)
- GCLC (glutamate-cysteine ligase catalytic subunit)
- GMFB (glia maturation factor beta)
- GMNN (geminin DNA replication inhibitor)
- HRC (histidine rich calcium binding protein)
- HUNK (hormonally up-regulated Neu-associated kinase)
- HUS1 (HUS1 checkpoint clamp component)
- IDH3G (isocitrate dehydrogenase (NAD(+)) 3 non-catalytic subunit gamma)
- IGF1R (insulin like growth factor 1 receptor)
- IGHM (immunoglobulin heavy constant mu)
- INF2 (inverted formin 2)
- ING1 (inhibitor of growth family member 1)
- INPP5B (inositol polyphosphate-5-phosphatase B)
- ITGA4 (integrin subunit alpha 4)
- ITGBL1 (integrin subunit beta like 1)
- JUN (Jun proto-oncogene, AP-1 transcription factor subunit)
- KAT8 (lysine acetyltransferase 8)
- LDLRAP1 (low density lipoprotein receptor adaptor protein 1)
- LRBA (LPS responsive beige-like anchor protein)
- MPZL1 (myelin protein zero like 1)
- MRM1 (mitochondrial rRNA methyltransferase 1)
- NAXD (NAD(P)HX dehydratase)
- NOTCH1 (notch receptor 1)
- NPHP4 (nephrocystin 4)
- NR1H2 (nuclear receptor subfamily 1 group H member 2)
- NUDT9 (nudix hydrolase 9)
- PCMT1 (protein-L-isoaspartate (D-aspartate) O-methyltransferase)
- PHKA1 (phosphorylase kinase regulatory subunit alpha 1)
- PKIG (cAMP-dependent protein kinase inhibitor gamma)
- PKP3 (plakophilin 3)
- PPFIBP1 (PPFIB scaffold protein 1)
- PPP2R5B (protein phosphatase 2 regulatory subunit B'beta)
- PWP1 (PWP1 homolog, endonuclein)
- SLC27A3 (solute carrier family 27 member 3)
- SNCA (synuclein alpha)
- STX16 (syntaxin 16)
- STX1A (syntaxin 1A)
- TBC1D1 (TBC1 domain family member 1)
- TJP3 (tight junction protein 3)
- TPSB2 (tryptase beta 2)
- TRIM13 (tripartite motif containing 13)
- ZNF821 (zinc finger protein 821)
- ZWILCH (zwilch kinetochore protein)
- ZWINT (ZW10 interacting kinetochore protein)

Down-regulated or lower (66):
- ABHD2 (abhydrolase domain containing 2, acylglycerol lipase)
- ADRB3 (adrenoceptor beta 3)
- AGFG2 (ArfGAP with FG repeats 2)
- AKAP13 (A-kinase anchoring protein 13)
- ALDH9A1 (aldehyde dehydrogenase 9 family member A1)
- ALDOA (aldolase, fructose-bisphosphate A)
- AQP1 (aquaporin 1 (Colton blood group))
- ARHGAP35 (Rho GTPase activating protein 35)
- ARL6IP4 (ARF like GTPase 6 interacting protein 4)
- ASGR2 (asialoglycoprotein receptor 2)
- ASMT (acetylserotonin O-methyltransferase)
- ATP2A3 (ATPase sarcoplasmic/endoplasmic reticulum Ca2+ transporting 3)
- ATRX (ATRX chromatin remodeler)
- ATXN7L1 (ataxin 7 like 1)
- BCLAF1 (BCL2 associated transcription factor 1)
- BRCA2 (BRCA2 DNA repair associated)
- BRD3OS (BRD3 opposite strand)
- C8orf44 (chromosome 8 putative open reading frame 44)
- CASKIN2 (CASK interacting protein 2)
- CAST (calpastatin)
- CCL5 (C-C motif chemokine ligand 5)
- CCT8 (chaperonin containing TCP1 subunit 8)
- CDK6 (cyclin dependent kinase 6)
- CHCHD7 (coiled-coil-helix-coiled-coil-helix domain containing 7)
- CHI3L1 (chitinase 3 like 1)
- CLDN7 (claudin 7)
- CNOT8 (CCR4-NOT transcription complex subunit 8)
- COBLL1 (cordon-bleu WH2 repeat protein like 1)
- COG7 (component of oligomeric golgi complex 7)
- COL4A1 (collagen type IV alpha 1 chain)
- CRYZL1 (crystallin zeta like 1)
- CSRNP2 (cysteine and serine rich nuclear protein 2)
- CSRP2 (cysteine and glycine rich protein 2)
- DNPH1 (2'-deoxynucleoside 5'-phosphate N-hydrolase 1)
- DPP6 (dipeptidyl peptidase like 6)
- DPY19L2P2 (DPY19L2 pseudogene 2)
- EHMT1 (euchromatic histone lysine methyltransferase 1)
- ETF1 (eukaryotic translation termination factor 1)
- ETHE1 (ETHE1 persulfide dioxygenase)
- FBXO9 (F-box protein 9)
- FKBP4 (FKBP prolyl isomerase 4)
- FKBP8 (FKBP prolyl isomerase 8)
- FOXA2 (forkhead box A2)
- GABRE (gamma-aminobutyric acid type A receptor subunit epsilon)
- GRM2 (glutamate metabotropic receptor 2)
- HEMK1 (HemK methyltransferase 1, mitochondrial release factors N(5)-glutamine)
- HK3 (hexokinase 3)
- HMG20B (high mobility group 20B)
- HPRT1 (hypoxanthine phosphoribosyltransferase 1)
- IER3 (immediate early response 3)
- IFI44L (interferon induced protein 44 like)
- INPP1 (inositol polyphosphate-1-phosphatase)
- KAT7 (lysine acetyltransferase 7)
- KHDRBS3 (KH RNA binding domain containing, signal transduction associated 3)
- KNOP1 (lysine rich nucleolar protein 1)
- LHX1 (LIM homeobox 1)
- LPGAT1 (lysophosphatidylglycerol acyltransferase 1)
- MBNL1 (muscleblind like splicing regulator 1)
- NIPSNAP2 (nipsnap homolog 2)
- PMPCA (peptidase, mitochondrial processing subunit alpha)
- PRY (PTPN13 like Y-linked)
- RPL18 (ribosomal protein L18)
- SH3BP5 (SH3 domain binding protein 5)
- SMNDC1 (survival motor neuron domain containing 1)
- URI1 (URI1 prefoldin like chaperone)
- XBP1 (X-box binding protein 1)

Gene set: CPC006 U937 6H-hki-272-10.0
